BRD-K07762753_-666_HEPG2_6.0_h_10.0_um
Homo sapiens, Harmonizome dataset LINCS L1000 CMAP Signatures of Differentially Expressed Genes for Small Molecules

Set type: small molecule perturbation
Association: gene-small molecule associations by differential expression of gene following small molecule perturbation
Measurement: gene expression by L1000 assay

Increased expression (55):
- BHLHE41 (basic helix-loop-helix family member e41)
- LGALS4 (galectin 4)
- HERPUD1 (homocysteine inducible ER protein with ubiquitin like domain 1)
- CSTA (cystatin A)
- SCG2 (secretogranin II)
- ITGA4 (integrin subunit alpha 4)
- TPD52 (tumor protein D52)
- MTHFD2 (methylenetetrahydrofolate dehydrogenase (NADP+ dependent) 2, methenyltetrahydrofolate cyclohydrolase)
- TXNIP (thioredoxin interacting protein)
- CD52 (CD52 molecule)
- EGR2 (early growth response 2)
- HBEGF (heparin binding EGF like growth factor)
- MDM2 (MDM2 proto-oncogene)
- ENO2 (enolase 2)
- P4HB (prolyl 4-hydroxylase subunit beta)
- HSPA6 (heat shock protein family A (Hsp70) member 6)
- LGALS1 (galectin 1)
- ITGAM (integrin subunit alpha M)
- TMEM164 (transmembrane protein 164)
- RAB11FIP1 (RAB11 family interacting protein 1)
- GLUL (glutamate-ammonia ligase)
- SFRP4 (secreted frizzled related protein 4)
- MT1E (metallothionein 1E)
- TFF3 (trefoil factor 3)
- SCGB2A1 (secretoglobin family 2A member 1)
- PTX3 (pentraxin 3)
- HBB (hemoglobin subunit beta)
- SESN1 (sestrin 1)
- RNF128 (ring finger protein 128)
- ZBTB18 (zinc finger and BTB domain containing 18)
- RIOK3 (RIO kinase 3)
- LAPTM5 (lysosomal protein transmembrane 5)
- MIR22HG (MIR22 host gene)
- SLC30A1 (solute carrier family 30 member 1)
- STC2 (stanniocalcin 2)
- SCGB2A2 (secretoglobin family 2A member 2)
- PCSK5 (proprotein convertase subtilisin/kexin type 5)
- RBP1 (retinol binding protein 1)
- UFM1 (ubiquitin fold modifier 1)
- IFI6 (interferon alpha inducible protein 6)
- FOSL1 (FOS like 1, AP-1 transcription factor subunit)
- XIST (X inactive specific transcript)
- ADO (2-aminoethanethiol dioxygenase)
- KCNJ2 (potassium inwardly rectifying channel subfamily J member 2)
- HOXB6 (homeobox B6)
- GAS7 (growth arrest specific 7)
- LST1 (leukocyte specific transcript 1)
- 1060P11.3
- TLR4 (toll like receptor 4)
- EEF1A2 (eukaryotic translation elongation factor 1 alpha 2)
- GADD45A (growth arrest and DNA damage inducible alpha)
- MBNL2 (muscleblind like splicing regulator 2)
- ISG15 (ISG15 ubiquitin like modifier)
- DDIT4 (DNA damage inducible transcript 4)
- SPRY2 (sprouty RTK signaling antagonist 2)

Decreased expression (44):
ADGRG6 AQP3 BRCA1 CASP7 CCNA2 CDC25B CEBPA CFB CTAG2 DCK ELP1 GNAS GRWD1 HMGCS1 HOXC6 HSPA1A HSPA8 ID1 IGHD IGHM IGKV1-5 IGKV4-1 IGL IGLJ3 JCHAIN
MAGEA3 MAGEA6 MAN1A1 MRTFB ODC1 PKP1 PLK1 PLK2 POU2AF1 PSMG1 RBP4 RBPMS S100P SERPINB5 SMAD1 STK26 TFAP2B TM4SF1 WASHC4
